LJP006 HCC515 24H-gefitinib-1.11
Homo sapiens, Enrichr library LINCS L1000 Chem Pert

Set type: genes differentially expressed after treatment with a drug or compound
Resource: https://clue.io/

Up-regulated or higher (58):
- MSMB (microseminoprotein beta)
- SERPINA3 (serpin family A member 3)
- S100P (S100 calcium binding protein P)
- CFB (complement factor B)
- SEL1L3 (SEL1L family member 3)
- PRKCQ (protein kinase C theta)
- KRT14 (keratin 14)
- RPS4Y1 (ribosomal protein S4 Y-linked 1)
- VTCN1 (V-set domain containing T cell activation inhibitor 1)
- SPON2 (spondin 2)
- MYL9 (myosin light chain 9)
- TSPAN12 (tetraspanin 12)
- TNFSF10 (TNF superfamily member 10)
- KCNJ16 (potassium inwardly rectifying channel subfamily J member 16)
- EPHX1 (epoxide hydrolase 1)
- SC5D (sterol-C5-desaturase)
- CAPN1 (calpain 1)
- TPP1 (tripeptidyl peptidase 1)
- CA12 (carbonic anhydrase 12)
- CD24 (CD24 molecule)
- PLXNB2 (plexin B2)
- TXNIP (thioredoxin interacting protein)
- SYNE2 (spectrin repeat containing nuclear envelope protein 2)
- MTSS1 (MTSS I-BAR domain containing 1)
- LAMP2 (lysosome associated membrane protein 2)
- LCN2 (lipocalin 2)
- HMGCS1 (3-hydroxy-3-methylglutaryl-CoA synthase 1)
- NPIPB3 (nuclear pore complex interacting protein family member B3)
- CLU (clusterin)
- HMOX1 (heme oxygenase 1)
- PDZK1IP1 (PDZK1 interacting protein 1)
- MFAP5 (microfibril associated protein 5)
- SCPEP1 (serine carboxypeptidase 1)
- SERPINA1 (serpin family A member 1)
- CAT (catalase)
- QPRT (quinolinate phosphoribosyltransferase)
- PPL (periplakin)
- PCP4 (Purkinje cell protein 4)
- CSTA (cystatin A)
- CELSR1 (cadherin EGF LAG seven-pass G-type receptor 1)
- S100A8 (S100 calcium binding protein A8)
- SCNN1A (sodium channel epithelial 1 subunit alpha)
- ANXA4 (annexin A4)
- CD14 (CD14 molecule)
- PTPRO (protein tyrosine phosphatase receptor type O)
- SQLE (squalene epoxidase)
- TACSTD2 (tumor associated calcium signal transducer 2)
- NUPR1 (nuclear protein 1, transcriptional regulator)
- NEAT1 (nuclear paraspeckle assembly transcript 1)
- C3 (complement C3)
- LTF (lactotransferrin)
- VCAN (versican)
- ZNF91 (zinc finger protein 91)
- MUC1 (mucin 1, cell surface associated)
- TIMP3 (TIMP metallopeptidase inhibitor 3)
- GJA1 (gap junction protein alpha 1)
- NEU1 (neuraminidase 1)
- PILRB (paired immunoglobin like type 2 receptor beta)

Down-regulated or lower (48):
- ALDH1A3 (aldehyde dehydrogenase 1 family member A3)
- ALDH7A1 (aldehyde dehydrogenase 7 family member A1)
- ANXA1 (annexin A1)
- AREG (amphiregulin)
- ARL4C (ARF like GTPase 4C)
- CCNA2 (cyclin A2)
- CCND1 (cyclin D1)
- CCNF (cyclin F)
- CEP170 (centrosomal protein 170)
- COL3A1 (collagen type III alpha 1 chain)
- DKK1 (dickkopf Wnt signaling pathway inhibitor 1)
- DTL (denticleless E3 ubiquitin protein ligase adapter)
- DUSP6 (dual specificity phosphatase 6)
- EFEMP1 (EGF-like fibulin extracellular matrix protein 1)
- EIF5 (eukaryotic translation initiation factor 5)
- ETV1 (ETS variant transcription factor 1)
- FOSL1 (FOS like 1, AP-1 transcription factor subunit)
- HBEGF (heparin binding EGF like growth factor)
- HERC5 (HECT and RLD domain containing E3 ubiquitin protein ligase 5)
- IER3 (immediate early response 3)
- IFI16 (interferon gamma inducible protein 16)
- IFRD2 (interferon related developmental regulator 2)
- IGFBP3 (insulin like growth factor binding protein 3)
- IL13RA2 (interleukin 13 receptor subunit alpha 2)
- LIF (LIF interleukin 6 family cytokine)
- LPAR1 (lysophosphatidic acid receptor 1)
- MALL (mal, T cell differentiation protein like)
- MCM10 (minichromosome maintenance 10 replication initiation factor)
- MELK (maternal embryonic leucine zipper kinase)
- NELL2 (neural EGFL like 2)
- NETO2 (neuropilin and tolloid like 2)
- OLFM1 (olfactomedin 1)
- PDE4B (phosphodiesterase 4B)
- PDLIM4 (PDZ and LIM domain 4)
- PHLDA2 (pleckstrin homology like domain family A member 2)
- PLAUR (plasminogen activator, urokinase receptor)
- PSPH (phosphoserine phosphatase)
- PTMA (prothymosin alpha)
- PTX3 (pentraxin 3)
- SATB2 (SATB homeobox 2)
- SERPINE2 (serpin family E member 2)
- SLC20A1 (solute carrier family 20 member 1)
- SPRY2 (sprouty RTK signaling antagonist 2)
- SRGN (serglycin)
- TFPI2 (tissue factor pathway inhibitor 2)
- TM4SF1 (transmembrane 4 L six family member 1)
- WNT5A (Wnt family member 5A)
- ZCCHC24 (zinc finger CCHC-type containing 24)
